# 3hr diclofenac

Organism: Rattus norvegicus
Source: Enrichr library TG GATES 2020
Set type: genes differentially expressed in rat or human cells and tissues after a compound
Resource: https://toxico.nibiohn.go.jp/english/

Genes (18):
Atg10, Cebpz, Chka, Csad, Dact2, Hmgcr, Idnk, Ier3, Krt19, Mdfic, Mpzl2, Nek1, Nemf, Sephs2, Sh3yl1, Sqle, Trim24, Uri1
